Clotrimazole_NCI-H2122
Homo sapiens, Harmonizome dataset Tahoe Therapeutics Tahoe 100M Perturbation Atlas

Clotrimazole perturbation in NCI-H2122 cell line (Tahoe Therapeutics)

Set type: drug perturbation
Association: gene-drug perturbation associations by differential expression of gene following drug perturbation
Measurement: gene expression by RNA-seq

Increased expression (100):
- GBE1 (1,4-alpha-glucan branching enzyme 1)
- ASPH (aspartate beta-hydroxylase)
- KYNU (kynureninase)
- LIMCH1 (LIM and calponin homology domains 1)
- IMMP2L (inner mitochondrial membrane peptidase subunit 2)
- EGFR (epidermal growth factor receptor)
- ITGA2 (integrin subunit alpha 2)
- STC1 (stanniocalcin 1)
- SDK1 (sidekick cell adhesion molecule 1)
- EFNA5 (ephrin A5)
- APP (amyloid beta precursor protein)
- LMO7 (LIM domain 7)
- MT2A (metallothionein 2A)
- LAMC2 (laminin subunit gamma 2)
- RAD51B (RAD51 paralog B)
- RNF103-CHMP3 (RNF103-CHMP3 readthrough)
- FMN1 (formin 1)
- SPTBN1 (spectrin beta, non-erythrocytic 1)
- DST (dystonin)
- B2M (beta-2-microglobulin)
- RERE (arginine-glutamic acid dipeptide repeats)
- DOCK5 (dedicator of cytokinesis 5)
- AK1 (adenylate kinase 1)
- FER (FER tyrosine kinase)
- EXOC6B (exocyst complex component 6B)
- FNIP1 (folliculin interacting protein 1)
- PSD3 (pleckstrin and Sec7 domain containing 3)
- GULP1 (GULP PTB domain containing engulfment adaptor 1)
- APBB2 (amyloid beta precursor protein binding family B member 2)
- OFD1 (OFD1 centriole and centriolar satellite protein)
- ASH1L (ASH1 like histone lysine methyltransferase)
- FHIT (fragile histidine triad diadenosine triphosphatase)
- ANTXR2 (ANTXR cell adhesion molecule 2)
- IGF1R (insulin like growth factor 1 receptor)
- SLC7A11 (solute carrier family 7 member 11)
- LAMA4 (laminin subunit alpha 4)
- AKAP12 (A-kinase anchoring protein 12)
- MCTP1 (multiple C2 and transmembrane domain containing 1)
- ARB2A (ARB2 cotranscriptional regulator A)
- RAB10 (RAB10, member RAS oncogene family)
- TM4SF1 (transmembrane 4 L six family member 1)
- MACF1 (microtubule actin crosslinking factor 1)
- CRIM1 (cysteine rich transmembrane BMP regulator 1)
- IL1RAPL1 (interleukin 1 receptor accessory protein like 1)
- NLGN1 (neuroligin 1)
- PRELID2 (PRELI domain containing 2)
- MNAT1 (MNAT1 component of CDK activating kinase)
- SCFD1 (sec1 family domain containing 1)
- MCL1 (MCL1 apoptosis regulator, BCL2 family member)
- FLNB (filamin B)
- PRG2 (proteoglycan 2, pro eosinophil major basic protein)
- PRKCA (protein kinase C alpha)
- DDX17 (DEAD-box helicase 17)
- HNRNPA2B1 (heterogeneous nuclear ribonucleoprotein A2/B1)
- ALCAM (activated leukocyte cell adhesion molecule)
- EZR (ezrin)
- BOD1L1 (biorientation of chromosomes in cell division 1 like 1)
- CEACAM6 (CEA cell adhesion molecule 6)
- PRKG1 (protein kinase cGMP-dependent 1)
- STK24 (serine/threonine kinase 24)
- NPAS2 (neuronal PAS domain protein 2)
- PHACTR4 (phosphatase and actin regulator 4)
- IER3 (immediate early response 3)
- DHRS9 (dehydrogenase/reductase 9)
- KCNH8 (potassium voltage-gated channel subfamily H member 8)
- UBE3C (ubiquitin protein ligase E3C)
- MARK3 (microtubule affinity regulating kinase 3)
- SMAD3 (SMAD family member 3)
- SPIRE1 (spire type actin nucleation factor 1)
- ANKRD17 (ankyrin repeat domain 17)
- MYO9A (myosin IXA)
- SUPT3H (SPT3 homolog, SAGA and STAGA complex component)
- BRIP1 (BRCA1 interacting DNA helicase 1)
- BACH2 (BACH transcriptional regulator 2)
- TXNRD1 (thioredoxin reductase 1)
- TAS2R14 (taste 2 receptor member 14)
- FNDC3B (fibronectin type III domain containing 3B)
- VMP1 (vacuole membrane protein 1)
- BACE2 (beta-secretase 2)
- HLA-B (major histocompatibility complex, class I, B)
- IFI6 (interferon alpha inducible protein 6)
- SIPA1L1 (signal induced proliferation associated 1 like 1)
- CD55 (CD55 molecule (Cromer blood group))
- AGAP1 (ArfGAP with GTPase domain, ankyrin repeat and PH domain 1)
- SAMD4A (sterile alpha motif domain containing 4A)
- TAF15 (TATA-box binding protein associated factor 15)
- METTL15 (methyltransferase 15, mitochondrial 12S rRNA N4-cytidine)
- IGF2BP2 (insulin like growth factor 2 mRNA binding protein 2)
- RPS8 (ribosomal protein S8)
- LRPPRC (leucine rich pentatricopeptide repeat containing)
- ERC1 (ELKS/RAB6-interacting/CAST family member 1)
- MYO1D (myosin ID)
- REEP3 (receptor accessory protein 3)
- HIBCH (3-hydroxyisobutyryl-CoA hydrolase)
- MXD1 (MAX dimerization protein 1)
- EPHB2 (EPH receptor B2)
- MAP4 (microtubule associated protein 4)
- BCAR3 (BCAR3 adaptor protein, NSP family member)
- VCL (vinculin)
- SPIDR (scaffold protein involved in DNA repair)

Decreased expression (100):
GRB10, NCOA3, HSP90B1, IGFBP3, SLC7A2, ANXA1, NDRG1, FTL, RPL23, PABPC1, BTG1, HMGCS1, MKLN1, GAPDH, IFIT2, SCD, POTEF, GPCPD1, GPRC5A, ERO1A, PDE4D, KMT2C, SREBF2, PITPNC1, TMEM123,
SLC38A1, PDIA3, YWHAZ, RIOK3, HELZ, ERRFI1, PRRC2C, S100A8, P4HB, RBPJ, PDE3A, PTBP3, SNX9, PTPN12, HSP90AA1, FAM107B, TOP1, SPAG9, SRPK2, RAB11FIP1, NAMPT, FDPS, ACBD3, SMCHD1, TSC22D2,
ITGA5, SERPINE1, SMG7, KDM3A, FTH1, ATP2C2, RPS6, USP15, HNRNPD, RAD23B, MAP1LC3B, CLINT1, P4HA1, S100A6, UBAP1, ARHGAP35, BAZ2A, VAPA, IQGAP1, ZFAND3, HSPD1, RPS29, MDM2, PIK3C2A, CCDC6,
SLMAP, UBE2R2, PPP2R2A, CALR, HSPA5, MMAB, FBXL20, IFIT3, EPSTI1, RPL35A, LAMB1, COPA, KIF13B, CYP51A1, KDM5B, MYO1E, PTGES2, MUC16, RREB1, HILPDA, RAB6A, WAC, AHNAK, PIAS1, PTMA
